# CPC012 A549 24H-t542500-10.0

Organism: Homo sapiens
Source: Enrichr library LINCS L1000 Chem Pert
Set type: genes differentially expressed after treatment with a drug or compound
Resource: https://clue.io/

Up-regulated or higher (73):
- AAGAB (alpha and gamma adaptin binding protein)
- ADAMTS8 (ADAM metallopeptidase with thrombospondin type 1 motif 8)
- AGER (advanced glycosylation end-product specific receptor)
- AP2B1 (adaptor related protein complex 2 subunit beta 1)
- APOBEC3A (apolipoprotein B mRNA editing enzyme catalytic subunit 3A)
- APOE (apolipoprotein E)
- ASB4 (ankyrin repeat and SOCS box containing 4)
- ASMTL (acetylserotonin O-methyltransferase like)
- ATF7IP (activating transcription factor 7 interacting protein)
- ATP2B2 (ATPase plasma membrane Ca2+ transporting 2)
- ATXN10 (ataxin 10)
- BAZ2A (bromodomain adjacent to zinc finger domain 2A)
- CAMK2G (calcium/calmodulin dependent protein kinase II gamma)
- CARD8 (caspase recruitment domain family member 8)
- CASC3 (CASC3 exon junction complex subunit)
- CD84 (CD84 molecule)
- CDK10 (cyclin dependent kinase 10)
- CEP164 (centrosomal protein 164)
- CEP57 (centrosomal protein 57)
- CLSPN (claspin)
- CNPPD1 (cyclin Pas1/PHO80 domain containing 1)
- CYP1A2 (cytochrome P450 family 1 subfamily A member 2)
- DAG1 (dystroglycan 1)
- DCAF7 (DDB1 and CUL4 associated factor 7)
- DDIT4 (DNA damage inducible transcript 4)
- DGCR6L (DiGeorge syndrome critical region gene 6 like)
- DXO (decapping exoribonuclease)
- DYRK2 (dual specificity tyrosine phosphorylation regulated kinase 2)
- ECEL1 (endothelin converting enzyme like 1)
- EIF3B (eukaryotic translation initiation factor 3 subunit B)
- EIF4E2 (eukaryotic translation initiation factor 4E family member 2)
- ENTPD4 (ectonucleoside triphosphate diphosphohydrolase 4)
- EPRS1 (glutamyl-prolyl-tRNA synthetase 1)
- ESR1 (estrogen receptor 1)
- GAA (alpha glucosidase)
- GNL3L (G protein nucleolar 3 like)
- GRIN2D (glutamate ionotropic receptor NMDA type subunit 2D)
- HEBP1 (heme binding protein 1)
- HEMK1 (HemK methyltransferase 1, mitochondrial release factors N(5)-glutamine)
- HEXB (hexosaminidase subunit beta)
- HFE (homeostatic iron regulator)
- HLF (HLF transcription factor, PAR bZIP family member)
- HLTF (helicase like transcription factor)
- HRC (histidine rich calcium binding protein)
- HTR5A (5-hydroxytryptamine receptor 5A)
- IFT22 (intraflagellar transport 22)
- INF2 (inverted formin 2)
- ITCH (itchy E3 ubiquitin protein ligase)
- KBTBD2 (kelch repeat and BTB domain containing 2)
- MAP2K2 (mitogen-activated protein kinase kinase 2)
- MAPRE3 (microtubule associated protein RP/EB family member 3)
- MEIS3P1 (Meis homeobox 3 pseudogene 1)
- MSX1 (msh homeobox 1)
- MT1G (metallothionein 1G)
- MTMR7 (myotubularin related protein 7)
- NBR1 (NBR1 autophagy cargo receptor)
- NCR3 (natural cytotoxicity triggering receptor 3)
- NOP14-AS1 (NOP14 antisense RNA 1)
- NUP214 (nucleoporin 214)
- P4HTM (prolyl 4-hydroxylase, transmembrane)
- PBX1 (PBX homeobox 1)
- PKP3 (plakophilin 3)
- PMEPA1 (prostate transmembrane protein, androgen induced 1)
- PPP2R1B (protein phosphatase 2 scaffold subunit Abeta)
- PTPRO (protein tyrosine phosphatase receptor type O)
- RAB3GAP2 (RAB3 GTPase activating non-catalytic protein subunit 2)
- RASGRF1 (Ras protein specific guanine nucleotide releasing factor 1)
- SDC1 (syndecan 1)
- SND1-IT1 (SND1 intronic transcript 1)
- SS18 (SS18 subunit of BAF chromatin remodeling complex)
- TATDN2 (TatD DNase domain containing 2)
- TP53 (tumor protein p53)
- ZNF287 (zinc finger protein 287)

Down-regulated or lower (96):
CD164, AMIGO2, KPLCE, CLN3, SOX11, CRK, ABCC8, AQP7, DAXX, SINHCAF, ATP6V1D, ACRV1, KIFBP, DUSP26, BRD4, IPO7, COMMD8, ZNF862, ACTB, CDV3, PTPRC, BAD, CCDC81, ACOT13, ASAP2,
PMAIP1, PRY, GAR1, ASB1, SGF29, CDHR1, EFNB1, KAT7, STAT5B, CPNE6, ANKRD12, DUSP3, AQP1, DEGS1, CD86, SNCA, CYLC1, ABCC5, HROB, RPL39L, ARMC8, CDC14B, ALX3, GPATCH3, CAPRIN1,
EP300, HLA-DRA, RRP8, CD84, LAGE3, DENR, ADRB2, CDC45, SATB1, GABRG2, ARHGAP25, TCEA2, ASCC3, GUCY1A2, HK1, COL4A3, EPHA3, NR0B2, ADCK2, CD47, CENPA, GRID2, FXYD3, CLN8, DPYD,
CD33, AGL, GFI1B, DDX27, KLHL21, EIF4EBP1, APMAP, TMEM230, ACADL, EPB41L1, PKLR, CHP2, CXXC1, APEH, CDC42EP4, CEND1, CD81, CAPN1, C2CD2, JMJD6, NGRN
